Silenced gene: NECTIN1
Species: Homo sapiens
Database: CM4AI KOLF21J CRISPRi Gene Perturbation Atlas, Harmonizome

Up-regulated genes (255):
C3orf52, CIITA, DCBLD2, PSD2, PRR5L, CLEC18B, PGR, PRMT3, MARCHF3, POSTN, TNFRSF9, SERPINA2, ATIC, TMEM71, DYTN, H2BC9, WDR97, ADGRG1, NCAN, TGM3, RGMB, FOXE1, BCL2L15, OR56B2, HTR2A,
CRYGA, GINM1, GATM, PFN1, SELPLG, GMFG, CCDC190, SLCO2B1, CMC4, KLRF1, OXR1, LTBP3, NIBAN3, FOXO4, PPP1R14D, PADI1, ULBP1, CRX, LYRM2, KRT15, RPRD2, SPDYA, GRWD1, CXCR6, RGS2,
ZNF648, OR2J2, CD22, SLC35G5, HSD17B13, LOC124903233, SPINK13, PRTFDC1, NFKBIB, CLEC2B, CD19, LRRC74A, SYT15, CYP2E1, IL5RA, TPBGL, SRD5A2, NFILZ, SERPINH1, THRB, TTC36, RASL10A, DNAJB6, SERP1, PLEKHB2,
CDCP2, OR1I1, RGS21, TH, MYO7B, GPM6A, MAGED4, ACOD1, RSPH10B, ZC2HC1B, GATA2, ZC3H12A, CYP4A22, ANGPTL8, C6orf118, PSG7, WFDC9, ARL13A, CTXND1, PRL, OR52N4, PTGER2, PCDHAC2, SCGB1A1, GRXCR1,
H2AC16, NPM3, BIRC7, TMEM167A, UBXN7, THTPA, SDHAF2, SUCLG1, KLHL31, VAX2, C3orf85, P2RY6, KRT222, HECTD4, IL4I1, SSR4, LOX, XK, TPTE, ARMCX5-GPRASP2, NTN3, CSH2, SLC22A16, XKR9, SERPINA10,
TUBB8, GLT6D1, PLPPR5, SERTM2, TBC1D22A, OR51I2, CLCN1, MAF1, GALNT5, DMBT1, LNP1, SLC46A3, LMTK3, GJB3, CH25H, EPHB3, ADRB3, TMEM82, TMEM156, CD38, ITGB7, PRG4, TAF1L, NPAS4, APOBEC1,
ZNF417, MRC2, AMDHD1, CMTM6, SAG, TEX38, PHF14, SGCA, RUBCN, PTGER4, CHI3L2, C8orf48, FAM178B, NR1I3, CTSE, OR52E5, LMOD3, PCDHGA4, SLC25A18, RIC3, DEFB136, IL6, NIM1K, MT3, ABRAXAS2,
SPATA3, ANKRD62, TRPA1, TESK1, HSD3B7, ZNF474, COLEC10, PLB1, MS4A4E, CRYAA, FNDC9, AMER3, ASTL, DUXA, TOMM40L, HTR4, UCN, ICOSLG, FAM228A, SOCS6, ORM2, LNPK, RBM42, SERPINA11, LGALS2,
C8orf89, SPMIP1, CPA2, HMCN2, PWP1, MS4A13, FAM181A, CCDC27, DAZL, P2RY13, KCNS2, OR1C1, ADAM29, B4GALNT3, MAP3K19, KCND3, RGCC, TESPA1, GH1, APOBEC3D, RPTOR, GALNT15, WNT16, GRIK5, SLC35D3,
GFY, ZPLD1, SP3, NOTCH2NLR, GBP3, N4BP2, FXYD2, LIPK, TTC22, GJD2, ACOT12, LSM10, CHRNB3, SPDYE4, ANXA1, AMHR2, ZFYVE28, ANXA10, CSNK1G2, ENAM, EBF2, SEC63, ARGFX, GOLGA8N, SMAP1,
PCDHGB3, GRP, SCO2, SPOCK2, MAGEA12
